Organism: Mus musculus
Source: Enrichr library TF-LOF Expression from GEO
Set type: genes differentially expressed after knockdown, knockout, mutation or overexpression of the named gene
Resource: http://www.ncbi.nlm.nih.gov/geo/

Up-regulated or higher (85):
- Acyp2 (acylphosphatase 2, muscle type)
- Adgrf1 (adhesion G protein-coupled receptor F1)
- Adra2c (adrenergic receptor, alpha 2c)
- AK000144
- AK022362
- AK026723
- Alg12 (ALG12 alpha-1,6-mannosyltransferase)
- Amz2 (archaelysin family metallopeptidase 2)
- Ano3 (anoctamin 3)
- APOBEC3C
- Arf4 (ARF GTPase 4)
- Arfip1 (ARF interacting protein 1)
- Basp1 (brain abundant, membrane attached signal protein 1)
- Cacna1a (calcium channel, voltage-dependent, P/Q type, alpha 1A subunit)
- CCZ1B
- CEACAM7
- Chml (choroideremia-like)
- Chrna2 (cholinergic receptor nicotinic alpha 2 subunit)
- Cyb5r1 (cytochrome b5 reductase 1)
- Cyp39a1 (cytochrome P450, family 39, subfamily a, polypeptide 1)
- Det1 (DET1 partner of COP1 E3 ubiquitin ligase)
- Dzip3 (DAZ interacting protein 3, zinc finger)
- Ensa (endosulfine alpha)
- Entpd7 (ectonucleoside triphosphate diphosphohydrolase 7)
- Fgf18 (fibroblast growth factor 18)
- Fryl (FRY like transcription coactivator)
- Gal3st1 (galactose-3-O-sulfotransferase 1)
- Gfer (growth factor, augmenter of liver regeneration)
- Gng12 (guanine nucleotide binding protein (G protein), gamma 12)
- GOLGA6A
- HLA-C
- Ift27 (intraflagellar transport 27)
- Ighm (immunoglobulin heavy constant mu)
- Il18r1 (interleukin 18 receptor 1)
- Itgbl1 (integrin, beta-like 1)
- Kcne5 (potassium voltage-gated channel subfamily E regulatory subunit 5)
- Keap1 (kelch-like ECH-associated protein 1)
- Lamp1 (lysosomal-associated membrane protein 1)
- LILRA4
- Lmf2 (lipase maturation factor 2)
- LOC399491
- Ltbp4 (latent transforming growth factor beta binding protein 4)
- Mpo (myeloperoxidase)
- Mroh9 (maestro heat-like repeat family member 9)
- Msl1 (male specific lethal 1)
- Mtmr9 (myotubularin related protein 9)
- Myof (myoferlin)
- Ndufb6 (NADH:ubiquinone oxidoreductase subunit B6)
- NOP14-AS1
- Npff (neuropeptide FF-amide peptide precursor)
- Nr4a2 (nuclear receptor subfamily 4, group A, member 2)
- Nufip1 (nuclear FMR1 interacting protein 1)
- Oprm1 (opioid receptor, mu 1)
- Phactr4 (phosphatase and actin regulator 4)
- Pigc (phosphatidylinositol glycan anchor biosynthesis, class C)
- Pla2g15 (phospholipase A2, group XV)
- Prkd2 (protein kinase D2)
- Psmc3ip (proteasome (prosome, macropain) 26S subunit, ATPase 3, interacting protein)
- Rab3gap2 (RAB3 GTPase activating protein subunit 2)
- Rbx1 (ring-box 1)
- Rgs12 (regulator of G-protein signaling 12)
- Rnf167 (ring finger protein 167)
- Scn2a (sodium channel, voltage-gated, type II, alpha)
- Setdb1 (SET domain, bifurcated 1)
- Spp1 (secreted phosphoprotein 1)
- Sirt5 (sirtuin 5)
- Slc25a1 (solute carrier family 25 (mitochondrial carrier, citrate transporter), member 1)
- Slc6a8 (solute carrier family 6 (neurotransmitter transporter, creatine), member 8)
- Smarca4 (SWI/SNF related, matrix associated, actin dependent regulator of chromatin, subfamily a, member 4)
- Sox5 (SRY (sex determining region Y)-box 5)
- SOX5P
- Stat2 (signal transducer and activator of transcription 2)
- Supt6 (SPT6, histone chaperone and transcription elongation factor)
- Svil (supervillin)
- Tfr2 (transferrin receptor 2)
- Tia1 (cytotoxic granule-associated RNA binding protein 1)
- Tktl1 (transketolase-like 1)
- Tra2a (transformer 2 alpha)
- Tshz2 (teashirt zinc finger family member 2)
- Ttn (titin)
- Vcl (vinculin)
- Wipi2 (WD repeat domain, phosphoinositide interacting 2)
- Zbtb1 (zinc finger and BTB domain containing 1)
- ZNF41
- ZNF688

Down-regulated or lower (76):
216353_S_AT, 217708_X_AT, 220827_AT, Abcc9, AF007147, AL122122, Atp6v1f, Aurka, AV700338, AV705803, Avpr1a, Bcorl1, BG389073, Bud31, BY367451, Ccdc106, Clxn, Col1a1, Cxcl11, Des, Ebp, Efcab6, Ero1a, Fgg, Gnb1,
Grin2b, Hdac5, HLA-DQA2, Hsd17b14, Lgals1, Lgr5, Fez1, Lzts3, Magoh, Mcfd2, Mcm7, Mier2, Mtch1, Nbn, Padi4, Parp12, Pde4b, Phactr2, Pnma2, Ppp2r3a, Psmd5, Ptgds, Pum1, Rab2a, Rapgef3,
Rftn1, Riok3, RRN3P1, Sgcb, Slc22a4, Slc25a16, Sox11, Sptlc3, Srp72, Ssr1, SSX2B, Sult1a1, Supt20, Synj2, Tfap2a, Tgfb2, Tm4sf1, Trim62, Tspan3, Uqcrh, Vps51, Wdr33, Wdr82, Wnt5a, Xpnpep1,
Zmiz1

Set: hnf1a 16297991 hek293 embryonic gof mouse gpl96 gds1499
Study: GDS1499
